# GSE182680,GSE182683 0 V 6 DEXAMETHASONE HUMAN

Organism: Homo sapiens
Source: Enrichr library RummaGEO DrugPerturbations 2025
Set type: genes differentially expressed after treatment with a drug or compound
Resource: https://rummageo.com/

Up-regulated or higher (1012):
ABCE1, PRPSAP2, ADARB1, IFFO2, RPF2, SERPINB9, KIF23, RIOK1, HSPA12B, PPM1L, DUSP5, MX1, AFTPH, PHF21B, DUX4, LEPROT, NCKAP1, B3GAT1, SLC39A6, ADAMTS17, ARFGAP1, NDUFAB1, SPA17, HMGB1, TRAK1,
MT1F, ATOX1, GET1, OPLAH, RRP12, MLLT11, BCL11A, FUBP3, SPEG, NDRG2, PSAT1, SLC25A13, BABAM2, ARHGEF39, SMARCA2, YTHDF1, RBM3, ZBTB40, RBFOX2, PCLAF, SPAG9, VAV2, MTSS2, MID2, TSPAN3,
SF3B6, SACM1L, SLC30A5, FMN1, RMND5A, SHB, PTPRD, ESD, DNAJC7, AMOTL1, RORC, UCHL3, BTBD10, ABTB3, GPC1, RNASEH1, RPUSD1, PAIP1, IDE, GET3, NPTXR, TPM1, PUDP, MFAP4, TNNI3,
PTPN12, PSMA7, SOAT2, ATP5MC1, DPY19L3, PER3, SLCO4A1, EPHB6, MICALL2, CHD7, TRAM2, GALNT15, STAMBP, CENPP, ENOX1, SLC22A17, TENT5C, FAM199X, PARL, ANKRD35, HS3ST3B1, IDH3A, ENGASE, AK1, EARS2,
CD4, EXOC6, PSMC2, GPR160, GBA2, IGF2BP3, ADAM10, MX2, B4GALT2, PCDH10, MAP3K4, WDR4, NDUFS4, TMEM151A, NCOA5, RNF103-CHMP3, SIPA1L2, PABPC3, POLR3B, PLEKHG1, KBTBD6, LCLAT1, FBXO45, C1D, SELENOS,
FOSL2, DONSON, DDX28, LDLR, IGLL1, SEMA3G, TGOLN2, GRB10, PON2, VBP1, NSUN4, S100A4, XK, GLYR1, TP53BP2, MICOS10, FAM174B, SPRY4, ATP6V0A1, SP3, MTHFD1L, WDR31, ZW10, PRSS58, NCBP1,
HMGA2, ZFYVE26, SH2B2, TEAD1, DST, ZWILCH, CRYBG1, CEP164, CACNA2D2, RGS8, PSMD14, LDLRAP1, PLEKHA1, SLC35B1, TUBAL3, DUT, RDX, ARHGEF2, KIF16B, GOLGA6L9, HMGN5, SPOCK1, ERICH6B, SLC44A1, TIMM17A,
STOML1, KDM5B, SPG11, CLPX, ANXA2, NELFCD, SMAD5, KCTD20, NETO2, ASCL4, POLR3H, GLRB, ARHGEF10, CTTN, TOB1, NRARP, NAE1, PMAIP1, BTBD1, STXBP1, ENPP1, SCRN1, RAD23B, GSE1, KIF21B,
HAUS1, PRPF6, FAM229B, CHMP6, FANCC, PLXNB1, PDE3B, CPXM1, MTLN, PSMD4, MTX3, SNRPD2, KRT2, SEC23A, DAB2IP, PCNT, ADORA1, VLDLR, SH3RF3, SNAP23, ZNF697, GPC4, NSD1, BMAL1, NRBP1,
VDAC2, SDC4, AVL9, MIMS2, SLC7A1, METTL4, CENPH, SSX2IP, ACTR5, SKI, ATP5F1A, CA8, SLC3A2, S100A11, LOC102724560, PTGR3, CARMIL1, SLCO3A1, EPHB2, PYCR1, TOX2, PTPRJ, SPTLC1, IL7R, SLC29A1,
CEBPG, RUSC2, YARS1, DESI2, HSPA5, PCK2, UAP1L1, MAPDA, MMP15, SESN2, CAMSAP2, PSMD1, CMTR2, AP3B2, WARS1, JADE3, CCDC86, VAPB, DET1, IMPDH1, DHCR24, DPP8, CHPF, DNAJB11, ITPRID2,
NT5C2, UEVLD, ARHGEF25, SPRED1, GPATCH4, PMEPA1, ARF4, EGFL7, MMUT, PPP2R3C, DDX52, COPB1, ZFAND5, SALL2, SLC7A11, TSPYL1, CIMIP2C, ZNF469, PPIL1, COQ9, TTK, RAB22A, ETV4, RAPGEF5, BBS4,
SLC9A7, UTP25, RIMKLA, GLRX3, PNO1, PPIP5K1, MED26, MYRF, NDST1, CCDC97, MCCC2, AFG3L2, ALDH1B1, MAP3K5, CREG1, MEGF6, MAGEF1, SPIRE1, SMAD4, ARHGEF11, RABGGTB, HSPG2, EMC7, DHX33, B4GALT5,
TCEAL4, CIAO3, PCMTD2, VPS35, TANC1, ENC1, TFAM, POLI, CCNB2, GPRASP2, CABLES2, SLC16A2, RUBCNL, KRCC1, TUBGCP5, ARHGAP29, IGFLR1, ANO10, ARHGAP23, PGRMC1, GLI3, FECH, TEX30, NPTX1, SH3TC1,
TRMT10C, RAB3D, TCHH, GYG1, ITGAV, MARS1, SRGN, RPP30, SNX18, PRDM13, SUCLA2, TMEM126A, TRIP4, SEC14L3, GPRC5C, PDIA6, KCNMA1, DOCK5, TBC1D24, NOL7, NPR2, FSD1L, TRAPPC8, TOGARAM1, ADSS2,
MLH1, H2AC6, C5orf22, PGBD2, CEP170, NPTN, COA3, ZIC2, HECTD1, KRT3, ERI2, RAB3GAP1, ELOVL4, BCAS2, ZNF629, HOXB9, DOCK6, IER3, CCDC6, SRSF3, GARS1, IPO11, HYCC1, PSMC1, ANP32E,
IFT52, MKNK1, BMP4, TIMP1, CADM4, DYNLT3, PPM1E, GAS7, CEP76, SLC26A2, GOLIM4, POMP, RAP1GAP2, DDI2, FKBP3, SNRK, QSOX2, TRIB3, SGPL1, SEC11C, ZMPSTE24, ARPP21, DNAJA4, DNAJC15, RORB,
HERPUD1, NIT2, RELCH, ELAVL4, RSL24D1, ZBTB34, PRAG1, PIGQ, CCDC50, EIF1AX, CHST14, FARSB, CBR1, RGMB, KBTBD11, PARG, TMEM54, XPO5, CRABP1, TSFM, PLA2G2C, CSNK2A2, BCHE, ARL6IP1, SEPSECS,
ASNS, LOC102724023, PLBD2, GOLM1, CNGA4, SOAT1, CDH24, MEX3C, PYM1, SLC16A6, CUL2, DDX3X, ALDH6A1, PPFIA1, STK32B, DRC4, DPY19L1, CDK7, FSTL1, DHX32, TASOR2, PHLPP1, ORC5, NLE1, TSLIG3A,
DHX29, ZMYND8, GPNMB, GALC, DBN1, CEBPA, CETN2, MFAP3, TNKS2, MRPS10, DNAJC5, GSTM2, PDGFA, YIPF6, SERPINB8, SLC25A33, SYNGAP1, TLE1, ANXA4, UPF2, GLB1L2, CRYBG3, TIMP2, GNAO1, SMPD3,
THTPA, MYH10, ZNF641, MED20, NUDT21, TIMM50, PIK3C3, PDE4B, AARS1, PXMP2, SLC39A8, CHKA, TDP2, SH3BP5, TBC1D7, TMEM267, ETV5, KIF3B, NIBAN1, PCBP3, HIGD1A, MICAL2, RBM38, TP53RK, PTPRG,
CDC42BPA, HCN3, UNC13B, MALSU1, SFMBT2, DDX1, SBDS, TNFRSF10B, FLNB, IREB2, TSLIG3B, TARS1, WHR1, KIF5A, DIMT1, MTHFD2, TTC28, KSR1, SIAH1, LANCL2, PSMD11, ICE1, MICU2, UNC5C, NBPF1,
CRB1, XPOT, IMPA2, DAAM1, HSP90AB1, RBBP9, EIF2S2, RAB1A, ENDOD1, CALHM6, NUF2, NUDT11, IFRD1, CSRNP2, STS, SLC8A1, KRT80, NEO1, OAT, SEH1L, SFRP5, SPOCK2, PSMD7, LSM5, QTRT2,
MCTP1, ARHGEF5, AP1G1, BEX3, HEXA, FCHO2, CDKN1C, VEGFA, CALM2, TP73, RABGAP1, ISOC2, TBC1D13, CLIC4, TIMCC, PPARD, KIAA1549, ABCA5, EXOSC8, DNM1, SURF6, RTEL1, QTGAL, MOCS3, TMEM86A,
SNRPB2, ZNF407, NARS1, ITGA6, ANXA7, BAG2, SLC4A1AP, PTPRM, PDLIM7, MAP3K1, TRAPPC13, ATXN1L, TTC19, USP13, CRK, MT2A, ORC3, DBNDD2, IPO9, FDX1, APH1B, SORD, TMEM121B, PRMT7, GJA3,
PITPNA, MT1G, ZNF75A, SIRT1, AUTS2, CPA6, MFSD2A, SLC6A9, INO80, ACTN1, UACA, SLC7A3, PHGDH, DHX9, LACC1, BACH2, POLR1A, SLC1A5, FOCAD, ELOVL6, LMOD1, SNX9, CD93, BUB1B, PBK,
ERAP1, AAGAB, EEF1E1, SND1, EIF3J, PSME4, KLF15, ARHGAP35, FNDC10, GRPEL2, KIRREL2, ERMAP, AIFM1, CYB5R1, FITM2, CYCS, NPL, LSM14B, MSANTD3, HENMT1, FJX1, SLC7A5, ERRFI1, DNAJC19, ASCC1,
SS18, COL5A3, PRDM2, OR2B6, ELAC1, RNASE7, RRM2, NOLC1, AUNIP, VPS8, KLHL29, STX1A, TLX1, EPG5, MTREX, LOXL1, GALNT1, FGFR1, SLC30A1, SVIL, APBB1, PRELID3B, RFC3, PHKA1, PCYT1A,
TMEM71, CLN6, TP53BP1, TIMM44, EXOSC7, GAS1, MAPK6, IRX1, MSANTD2, ARHGAP11A, PIGT, NRIP1, ZFP69, HPDL, IER3IP1, URB2, SAR1A, UTP6, MPV17L2, CD1B, CHRNA3, AMMECR1, NUP133, RCAN2, PFN2,
COPS2, RRN3, LMBR1, RPS6KA2, ID2, TMCO4, CCNJ, GRIK5, CNOT12, NBPF26, TLN2, GLCE, PRG2, DHX34, SNX4, NPDC1, ASS1, CTPS1, C19orf12, MRPS22, PDE4D, MBIP, DOCK3, BRSK1, MGST2,
RAG1, DYNC1LI2, TFDP2, ZFPM1, COG2, SLC19A1, RFFL, PSMA3, NECTIN1, COG5, GLO1, PSMA4, GPHN, MAPRE1, CHRNA5, TFB2M, ABHD2, PLCB1, ING3, ABHD3, HNRNPM, FAM78B, ANKS1A, WDCP, RAG2,
TOE1, SLC38A3, GALNT18, POLR1G, CISD2, PIK3R3, MTMR10, STOX1, TM9SF2, PCSK1N, ANTXR1, ANP32A, PDIA3, DUSP10, PSMA6, MECOM, REV3L, ABCD3, TBX18, KATNA1, TRAPPC10, MDH1, ZNF30, ARMC8, ATRN,
TSHZ3, STRA6, ZNF395, ULBP1, ACADSB, CNFN, DEPDC1B, APBB2, PRNP, DDX19B, ATF5, VMP1, G6PC3, KLHL8, JPT2, FAM241B, FAN1, CSGALNACT1, FOXN4, H2AC25, DSTYK, NAPG, DAPK1, ACP2, NAA35,
SALL3, ARL13B, ZFAND2A, SETD9, PKP1, CCZ1B, IL17RE, SLC45A1, UBE2E3, LONRF3, CLASP2, SRSF8, GSTM3, ABL2, ACBD7, CENPVL3, SSBP2, ZSWIM5, CYB5A, TXNRD3, ZFP36L2, CYP1B1, TES, ARK2C, WDR35,
WDR48, KLHL21, UBA3, PRDX1, MORF4L1, ILDR2, SKA1, HIVEP1, SRD5A3, FXN, PDGFC, OXCT1, TBC1D23, CDIP1, JAG1, OSBPL9, GALNT12, MTOR, CCR5, IGSF22, TTC24, MLST8, INSRR, DPH2, NQO1,
PALS2, PHTF1, RPRD1A, CALB2, TRIM44, COQ2, ANXA1, STAU1, UBXN10, PCNX1, SPATC1L, PDLIM1, RBBP8, PPP2R5C, SEPTIN11, NYNRIN, GPR27, CDR2L, CCNB1, SKIC8, OSBP2, AKTIP, FAHD1, ADAM9, FANCI,
HECTD2, OCRL, MGA, KREMEN1, NME1, EML4, BMERB1, EDC3, TOMM40L, TMX4, PIGN, RHOB, NR1D2, TUBB6, SLC35G2, CD44, MUS81, PMPCB, OGN, ECM1, DYNC1I2, SELENOI, PDXDC1, CTTNBP2NL, APP,
PPP1R15B, CHAC2, GTF3C6, NLGN4X, CDK5R2, PNMA6A, SLC27A2, SLC16A1, IARS1, SNX5, SCAMP5, ADM2, WDR3, SMIM19, MANEAL, NCS1, SYNM, HOXB7, NANP, COL6A2, SUGP1, CPPED1, MRPL35, JAML, DDX20,
TRNP1, IFRD2, CBY2, STXBP5, ATP6V1A, RERE, CDH20, BNIP2, RGS1, PLCL1, POFUT1, DNAJC27, PNKP, STAC, ANKRD40, KRTAP11-1, HLA-DRB3, DYNC1H1, ESYT3, ALDH3A2, LARS1, SMYD5, HSP90AA1, NTHL1, HPRT1,
RNPEP, PRR36, PSMA1, HTATIP2, BEX2, AIMP2, TBC1D16, SH2D2A, IFT88, MSH2, RTCA, LYST, PLXND1, PPP1R3C, DARS2, ACTR10, CARS1, CCR1, SNRPE, SYTL3, RTN4, COL6A1, SMIM15, KIAA1671, VCL,
PDE10A, OIP5, IFT122, ASAH1, GSTM4, USP14, KCMF1, SPEM1, GARIN5A, PIERCE2, FAM107B, NDC80

Down-regulated or lower (272):
ABLIM1, ACSS2, ADAM19, ADAM22, AFF2, AFF3, ALPK1, AMPD3, ANAPC5, ANGPTL2, ANGPTL6, ANKLE2, ANKRD33B, ANKRD44, ANKZF1, APAF1, APOBEC3C, APOBEC3D, ARHGEF3, ARID5B, ARL17B, ARRB1, ASIC1, ATF7IP2, ATL3,
ATP8A1, ATXN1, BCL11B, BCL2, BHLHE40, BIN2, BNIP3, BNIP3L, BPTF, C13orf46, C1orf210, CASP10, CBX5, CD48, CD58, CD69, CD84, CDON, CEP95, CFH, CHST12, CIBAR1, CLEC2D, CPT1A, CR1,
CTHRC1, CTSH, DENND5A, DGKA, DHDDS, DNAH1, DNAH17, DNHD1, DOCK7, DPF3, DRAXIN, DYRK3, EEPD1, EGLN1, ENPEP, EPAS1, EPB41L2, ERICH1, ERN1, ERVH48-1, FAM110C, FAM135A, FAM162A, FAM90A11, FASN,
FBXO32, FBXW8, FER, FHIT, FRMD4A, FRYL, FUOM, GAB3, GAS6, GBE1, GBP1, GBP5, GIMAP2, GLDC, GLIPR1L1, GNPTAB, GPC6, GPR155, GRK3, GSDMB, GXYLT2, HACE1, HID1, HIVEP2, HSPA12A,
ICOS, INSIG1, IPCEF1, IQCM, IRAK4, ITGA1, ITGAL, JAKMIP2, KAT6A, KATNAL2, KCNA3, KDM3A, KDM4C, KDM7A, KIAA0040, KLHL6, KNTC1, L3MBTL1, LDHA, LITAF, LONRF2, LPAR1, LRRC38, LY75-CD302, MAP3K12,
MCHR1, MED13L, MED28, MERTK, METTL8, MLLT3, MLXIP, MPZ, MSH5, MSI2, MSL3B, MUSK, MYO18B, MYO1B, MYOM2, NCKAP1L, NFATC2, NGLY1, NLGN3, NPEPPS, NPHP3, NPIPB15, NRN1, NTAQ1, OAS2,
OXR1, P2RX4, P2RX7, P2RY10, P4HA1, PAG1, PAICS, PCED1B, PCSK7, PCYT1B, PDE7A, PDPK1, PEX5L, PFKFB3, PFKFB4, PHYKPL, PITPNC1, PIWIL3, PLAC8, PLEKHA2, PLEKHM1, PLIN2, PLXNA4, PMP22, PNRC1,
POC1B, POLH, PPFIA4, PPM1K, PPP1R3B, PRKAR2A, PRKCB, PRUNE2, PSMA8, PTGER4, RAB11FIP1, RAB44, RAB4A, RASGRP1, RASSF2, RCBTB2, RDH13, RECQL, RGPD2, RGPD3, RHOBTB1, RIPOR2, RMDN1, RNASET2, RNF213,
RNF24, RRAS2, RTL3, RUNDC1, SCART1, SCD, SCML1, SEC14L1, SEC14L2, SEC31B, SERINC5, SETBP1, SIGLEC12, SKAP1, SLC18A2, SLC23A1, SLC25A45, SLC2A3, SLC5A3, SLFN13, SNTB1, SOCS2, SORL1, SPRY1, ST3GAL1,
STAC3, STAMBPL1, STAT4, STC2, STOM, SUOX, SUPT20HL2, SVOPL, SYCP2, SYNE1, SYNE3, SYNJ2, SYT1, TBC1D4, TBC1D9, TBCK, TC2N, TFRC, THRB, TMEM135, TMEM200A, TMEM65, TMTC2, TNFSF10, TNFSF8,
TP53INP1, TRAF1, TRAF5, TRIM66, TRPM2, TSPAN7, TTLL3, UBR5, UGT3A2, VAV3, VEGFC, ZC3H6, ZFC3H1, ZFP37, ZNF160, ZNF175, ZNF329, ZNF418, ZNF595, ZNF615, ZNF789, ZNF84

Study: GSE182680, GSE182683
